# MYT1

Organism: Homo sapiens
Source: Harmonizome dataset LINCS L1000 CMAP CRISPR Knockout Consensus Signatures
Set type: gene perturbation
Association: gene-gene associations by differential expression of gene A following perturbation of gene B
Measurement: gene expression by L1000 assay

myelin transcription factor 1. The protein encoded by this gene is a member of a family of neural specific, zinc finger-containing DNA-binding proteins. The protein binds to the promoter regions of proteolipid proteins of the central nervous system and plays a role in the developing nervous system. [provided by RefSeq, Jul 2008] (NCBI Entrez Gene Database, 4661)

Increased expression (249):
LTF, PADI2, BBOX1, PLK1, CDC20, MAGEA3, FABP7, AKR7A2, NUSAP1, DCXR, BIRC5, COG2, FOXM1, NEK2, AK4, CCNA2, FASN, BAD, CCL5, GLB1L2, H1-10, TRMT5, RARRES1, HBD, SLC5A6,
CLDN10, CIAO3, CD59, AKR7A3, HMGB2, ZBTB18, PRG2, RPIA, CXCL12, TYMS, SIVA1, SNCA, FOXG1, HLA-DQA1, TEX30, TMEM38B, UFM1, TIMM9, ADD3, DLGAP5, GLRX5, IMPA2, ABHD10, TMEM231, TRIM28,
HMBS, PUF60, MSMO1, H2AX, IMPDH2, LIG1, DHCR7, CDH3, RFC3, CHI3L1, CLDN8, UBE2S, CDK14, MEF2C, RASGRP1, LMNB2, SLC6A8, ASF1B, PXMP2, ZNF226, AHCY, CLC, MUC16, POLE2, SEH1L,
HAL, CLEC11A, DNPH1, ZNF580, COPS7A, CD48, RPS9, KIF15, CDCA4, MYBL1, G3BP1, CCDC85B, MME, GABRP, SLC22A4, SUB1, DPM3, NTS, MGAM, GNPTAB, TEAD4, NRGN, CLMN, CD8A, NSDHL,
LSM2, TBC1D4, POLE3, PLGRKT, IARS2, SLC47A1, AHSP, CDH1, HMGN2, KRT7, SKIC8, RGS10, KIF20A, MLF1, SCGB1D2, DLEU1, SF3A2, GBA3, PSRC1, GNG7, GCAT, TROAP, MCM5, RAB25, MAGEA12,
SRM, UNG, NPM3, DLK1, ICMT, SEPHS1, GLG1, HSD11B1, RMI1, ASRGL1, RRAS2, TFDP1, CCK, MACROD1, LRRC23, GTSE1, VTCN1, ENO2, ANP32E, SRRM1, DGKZ, APOBEC3B, MCM4, ATP5MC1, RNF138,
CENPF, GNA11, PRPF4, PIMREG, HPF1, PRMT1, SLPI, BTBD2, AP2M1, SLC27A5, STEAP3, DBF4, CDCA3, HAUS4, SIRT3, HLA-DOB, LGALS13, NIPSNAP2, DTYMK, STAG3, PRPS2, CDT1, HMGB3, SRSF6, AP2S1,
SMCO4, TTYH1, ST3GAL6, APMAP, H2AZ2, SLC35F2, PCYT2, EFHD1, PRODH, PRR7, AQP4, FLOT2, CXCL9, IFRD2, DEPDC1, FXYD5, CAD, CYTL1, MRPL12, TECR, GNB2, ACYP1, LARS1, BUB3, QRSL1,
PRPS1, GRAMD1C, SAC3D1, RAI14, SLC25A11, RFNG, GUK1, UBAC1, ASMTL, GYPC, SLC17A3, IGFBP2, MICU2, MED22, TOR3A, TMEM158, SF3A1, NVL, BSPRY, H1-0, PNMA2, IDH2, EXOSC8, STOM, DDX11,
MT1X, XK, HMG20B, AQP9, RUVBL1, EPHX2, NDRG2, DHRS11, RNASEH2B, SDHAF3, OIP5, IMPACT, PPBP, UROS, SPINT2, RPA3, OXCT1, COBL, CDKN1B, AKR1A1, KRT10, PTPN22, CHPT1, CYB561

Decreased expression (250):
IFI27, AKR1C3, AKR1C2, HSPA1A, AKR1C1, CADM1, TM4SF1, LGALS3BP, TGFBI, MX1, ACKR3, SERPINB2, GPX2, PLA2G2A, CFB, ADAMTS1, AKR1B10, IFI6, HSPB8, TXNDC9, SPINK1, MLLT11, GSN, MIR22HG, CXCL8,
MPDZ, MX2, CTSL, CDKN1A, CXCL14, HMOX1, TENT5A, MAFB, AGR2, PHACTR2, RHOBTB3, RIN2, COL14A1, EGR1, ATP9A, GJA1, NRCAM, BTG2, IRF9, REG1A, ABCC1, ADGRL2, IL6, TUBB2B, DHRS2,
FBLN1, CHAC1, KANK1, SCARB2, EMP1, DYNLL1, GPC3, FN1, LEF1, CCNG2, MAP4K4, ABAT, BEX1, MVP, FHL1, SORBS1, GADD45A, RHOB, IRS1, PPP1R3C, IL1R1, COL5A2, GPRC5A, PRSS23, ISG15,
RCAN2, COL4A1, CD93, LAMB1, COLEC12, VDAC1, IFI44L, CFI, TRIM22, DNAJB6, IFIT1, EPHA3, TPBG, SMAD3, SASH1, IL6ST, S100A10, SCUBE2, PLS3, DST, EPB41L3, OAS1, GLRX, KYNU, PFDN4,
GNAS, MECOM, GATA6, PMAIP1, CTSK, USP6NL, SYNM, ADM, SPOCK1, IFI44, PTGER4, SCG5, RNFT1, S100P, STC1, ABCA8, SELENOP, SOBP, LRP4, BST2, CEACAM6, OSBPL10, CHGB, DCN, TSPAN8,
FAM13B, RSAD2, ROBO1, GPX3, TMBIM1, THBS4, SLC19A2, SERINC5, ATP6V1C1, PSCA, BAG3, PRAME, CLEC3B, SPP1, TGFBR3, DDR2, BASP1, KMT5B, FOXF1, OAS3, S100A11, GUSBP3, ABCA1, MFAP4, FRY,
SERPINI1, RTN4, SAT1, SERPINB1, SRC, OAS2, APOL1, SAMD9, MMP2, SOWAHC, CXCL2, AMIGO2, CXCL1, CTSA, MCL1, ANXA2P2, XAF1, GASK1B, MAOA, ZEB2, TNFRSF10B, NPC1, S100A4, SERPINF1, SLC30A1,
ASS1, TSPAN7, TBX3, MAF, COL4A5, COL15A1, MGLL, TUFT1, TGFBR2, CST3, ABLIM1, DUOX2, DOCK9, SS18, ACVR1, CASP2, ADIRF, SNAI2, AMOTL2, THBS2, PLEKHM1, ASNS, MATN2, NCOA3, LGALS1,
KLF9, FMOD, NOTCH2NLA, SYNPO, GRIA2, POLDIP2, CES1, ZIC1, MXRA7, SPRR2B, DACH1, CALCOCO2, CLEC2B, JUNB, FUT8, ATP6V0E1, OASL, HSPB1, PDE4D, RGS5, PFKFB3, LAMA5, PALLD, RGS16, SLC2A6,
DNAJA3, P4HA2, TRIB3, HDAC9, COBLL1, AHR, MEOX1, TLR4, DUSP3, SQSTM1, IL1B, MYC, TWIST1, DDIT3, MTUS1, SERPINB5, ORMDL2, IFIT3, SDC2, MAPK6, TIMP3, IRF7, GABARAPL1, LAMB3, THBD

Link: https://ncbi.nlm.nih.gov/gene/4661
